COA4
Homo sapiens, CM4AI KOLF21J CRISPRi Gene Perturbation Atlas, Harmonizome

Up-regulated genes (215):
ABCA10, ABCC3, ACAP3, ACP7, ACTA1, ADGB, AGTR1, AKR1C2, ANKRD34A, ANKRD61, APOL6, ARL5C, ART1, ASB15, ATOH8, BASP1, BHLHA9, BIRC7, BMAL1, BMP2K, BMP3, BRI3, BRICD5, C17orf113, C1QTNF9,
C2CD4B, C7, CAMK2A, CCDC124, CCDC178, CCDC39, CCER2, CD209, CD68, CDH17, CELA2A, CFAP97D2, CHLSN, CHRNA1, CLEC4G, CLEC5A, CLRN1, CMA1, CNGA4, CNTN6, COL6A5, CRYBB3, CSNK2A3, CTSW, CXCL11,
CXorf65, CYP2C19, DAPL1, DCN, DCST1, DIO3, DIPK1C, DNAH8, DNASE1L2, DSG1, DYNC2H1, EIF4A2, ELOA2, ERAP2, FAM153A, FAM163A, FAM86B2, FBXO47, FBXO8, FCMR, FGF7, FPR1, GABRD, GAL3ST2, GIMAP2,
GJB1, GNAT3, GOLGA7B, GOLGA8Q, GPR142, GSK3A, GSTT2, H1-6, HAO2, HAPSTR2, HBE1, HES7, HGD, HNF1A, HP, HPR, HRH1, IGIP, IKZF2, IL27, IL34, IQGAP3, IRF5, ISL1, KCNE2,
KCNF1, KCNK12, KCNU1, KCNV1, KLF16, KLHL24, KNG1, KRTAP4-3, LCN15, LOC107986837, LOC114841035, LOC124909439, LRIG3, LRRK2, LRRN4CL, LTBP2, LY96, MADD, MAGEA10, MAP1LC3B, MILR1, MMP12, MRC1, MS4A15, MS4A4E,
MSANTD1, MT1G, MYF6, MYMK, MYO16, MYPN, NAV2, NCF2, NDST4, NEUROG3, NKX6-2, NR1D2, NXPE2, OLIG2, ONECUT3, OR5V1, OTUD6A, OVOL3, PAQR4, PASD1, PLA2G12B, PLCL2, PLPP4, PNPLA1, PPARG,
PPIC, PPP1R2, PRDM16, PRH2, PRKCG, PRSS56, PTTG1IP, RANBP3L, RARS1, REL, REPS1, RGR, RHOXF2B, RNASE11, ROBO4, ROPN1L, RPIA, RTN4RL1, SCEL, SEC14L3, SEC23A, SELENOF, SIRPG, SLC20A2, SLC2A13,
SLC2A2, SLC45A4, SLC66A2, SLC6A4, SLC71A2, SLN, SPDYE6, SPMIP7, STK35, TAPT1, TAS1R1, TAS2R1, TBC1D3I, TBPL2, TBXT, TCP11X1, TDRD1, TDRD10, TFDP1, TFEC, THRAP3, TIMP3, TLE5, TM4SF20, TMEM117,
TMEM212, TOMM22, TRIM15, TSGA13, UGGT1, UQCRHL, VENTX, WDPCP, ZAR1L, ZBTB22, ZCCHC12, ZFHX4, ZMYND15, ZNF518A, ZNF98
